# LJP006 HCC515 24H-canertinib-10

Organism: Homo sapiens
Source: Enrichr library LINCS L1000 Chem Pert
Set type: genes differentially expressed after treatment with a drug or compound
Resource: https://clue.io/

Up-regulated or higher (91):
AARS1, ABHD4, ADM, AKR1C1, AKR1C2, AMDHD2, ASNS, ASS1, ATP6V1C1, BAG3, CARS1, CCNG1, CFB, CH25H, CHMP1B, CLDN10, CRABP2, CTSA, CTSD, CTSL, CYP1A1, CYP1B1, DEPTOR, EEIG1, ENPP1,
EPB41L3, EPHX1, FAS, FOXO3, FOXO4, FTH1, GABARAPL1, GARS1, GLUL, GNPDA1, GOLGA8A, GPNMB, GRN, GSN, H2AC6, HMGCS1, HMOX1, HSPB8, IFI27, IFI6, IFIT1, INSIG1, KLHL24, LAMP2, LGALS3,
MAP1LC3B, MPPED2, NARS1, NEU1, NQO1, NUPR1, PBXIP1, PCK2, PENK, PHYH, PIR, PLIN2, PPP1R15A, PRKCQ, PSAT1, QPCT, RRAGD, S100A11, SAT1, SERPINF1, SLC3A2, SLC7A11, SPP1, SQSTM1, TAC1,
TAPBP, TCTA, TENT5A, TNFRSF11B, TPD52L1, TPP1, TSC22D3, TXNRD1, UBE2L6, UCP2, VAT1, VAV3, VDAC1, WDR45, WFDC2, WIPI1

Down-regulated or lower (79):
ADH1B, ALDH1A3, AREG, ARL4C, ASF1B, ATAD2, CCNA2, CCNE2, CD24, CDC6, CDK1, CENPU, CKLF, COCH, COL3A1, COL4A1, COL4A2, COL5A1, CTSG, CYP26B1, DPYSL2, DTL, E2F2, EFEMP1, EFNB2,
ENC1, EPHB2, EREG, F3, FABP5, FEN1, FOSL1, FSTL1, GINS1, GLB1L2, GPRC5A, HOPX, HPRT1, IGF2BP3, IGFBP2, IGFBP3, IGFBP5, IGFBP7, JUN, KCTD12, KIF11, LAMC1, LIF, MAD2L1, MALL,
MCAM, MCM10, MELK, MMP9, MYBL2, NETO2, NUP85, PDLIM3, PLA2G2A, PLAT, PNMA2, POLE2, RACGAP1, RGS2, RGS5, RRM2, SIK1, SLC35F2, SPARC, SPARCL1, SRGN, TGFBR2, TGM2, TM4SF1, TMPO,
TOP2A, TSPAN8, VRK1, ZWINT
